Set: BRD-K54023716
Species: Homo sapiens
Database: Harmonizome dataset LINCS L1000 CMAP Chemical Perturbation Consensus Signatures
Set type: small molecule perturbation
Association: gene-small molecule associations by differential expression of gene following small molecule perturbation
Measurement: gene expression by L1000 assay

Increased expression (274):
ZNF544, ANGPT1, DPPA4, ABO, PAX1, ADGRE1, ESRRB, ZNHIT2, CFP, LPAL2, FXN, FOXH1, H3-4, CTAG2, MRPL2, CCNF, URM1, NDST1, KCNC4, TMEM39B, APOBEC3A, CHRNA4, GRTP1, LILRP2, LENEP,
MRPL28, RMND5B, HIC1, ASCL2, ATP8A2, LILRA1, NCDN, LMO1, LPO, TAF6L, UBTF, FEN1, EXTL1, GPR176, AGBL5, ZNF391, ZNF780B, DHODH, SSTR1, VENTX, DRG2, SPDL1, CBX2, NEFH, MLST8,
FBXL18, MTNR1B, G6PC3, HCN2, PLA2G2E, SOCS7, NTHL1, AURKB, SCN7A, TNNI3K, MED20, FOXB1, GRIK3, COX10, SAC3D1, SERBP1, GDF3, CCAR2, PPP1R17, HAPLN2, SLC9A3, METTL13, SCN1B, FRS3, ANAPC2,
ETV4, SH3TC2, COG4, TES, FARS2, HS3ST3B1, RBMS3, PSMD5, CD1D, RABIF, TBX5, KIF11, C12orf43, RPRM, SNTG2, FFAR3, POLA2, BCAS3, SRY, HOXB8, CHRM3, ERI3, UTF1, ITGAL, PDLIM7,
DDX19A, GPR25, TRMT2A, POU3F3, SMG6, PART1, SYMPK, ROBO4, CRYGC, CAVIN1, CTPS1, TACC3, PITPNM3, OR2J2, WDR18, NSD1, UCP1, FOXRED2, PMS2P4, IFNA8, TRPM2, USP5, KIF18B, KANSL3, FOXD3,
LMNB1, ZNF442, INSL3, BFSP2, LRRC3, GTSE1, BMP8B, LRIT1, ZYX, SLC22A3, MRPL41, SPATA31F2P, RITA1, RARA, MYO19, PLEKHH3, LGALS2, TEAD4, FOXC2, MTMR2, IL12B, APOBR, SLC8A1, HSD17B3, THOC5,
NDUFS2, NHP2, MBD3, C22orf31, OXT, CD48, GNRH2, EIF2B3, TM9SF4, CA5BP1, CDCA3, NELL1, CST2, TNPO1, NMUR1, ST3GAL2, IL27RA, SPANXD, MRPS34, TACR1, MLLT1, BIRC5, PRR15L, PSRC1, TLL2,
NR1H2, TRIM3, BYSL, TROAP, SLC4A10, POU5F1B, MRM1, POU6F2, POU4F3, CCL25, SHH, PGPEP1, MSC, PARVB, CLDN11, SOX1, SARS2, SMYD5, RCC1L, NAGLU, SMR3A, C1orf216, SAMHD1, NEUROD2, EFNA2,
ADSL, GP9, PEX5L, TIMCC, HGH1, SMR3B, SURF2, TOE1, MAP3K11, ADISSP, STK10, DTYMK, GRIN2D, STK11, SLAMF7, PDE12, RBMY2FP, GPR68, SLC13A4, RABGGTA, ERAL1, SEMA7A, FUT1, POMT1, SLC1A7,
TARS2, MRPS27, ST8SIA5, HOXD12, EFCC1, FAT2, COL8A1, COL19A1, FOXL1, GNG13, AP1M2, BICRAL, TLX3, ALKBH4, MRPL11, BUB1, CST5, TSKS, TRHDE, SLC2A8, ZNF668, TACO1, JMJD4, GABRR1, GZMM,
FOXD2, ALG12, PCDHGA1, WNT3, DISC1, ATPAF2, CDX4, IRF2BP1, TIMM22, KLHDC3, NDOR1, GPR45, PPP1R37, OSGEP, CRYBB3, PSMC5, PTPA, STATH, CD244, GEMIN4, VAX2, WSCD1, LATS1, GSC2

Decreased expression (166):
BAMBI, SPP1, MAN2B1, NFIL3, ZBTB43, MXI1, BCL10, DIP2C, CALCOCO2, IQCK, BNIP3L, GPM6B, SH3BP5, MBNL2, SYF2, A2M, BTG1, STX7, MAN1A1, STAM, NPC1, TOM1L1, USP20, CCNG2, BACH1,
LEF1, MATCAP2, NKRF, RMC1, LRRFIP1, SPAG9, SLC39A14, DNAJB9, SIRT7, THBS2, BAG3, ABI1, VAMP7, UGDH, PLEKHA1, IRS1, ZDHHC11, MYO6, MLF1, CPD, PPARD, EPS8, LAMP2, TMEM45A, NCOA3,
HSPA13, ARMCX3, MS4A5, TMBIM1, CISH, AFTPH, TAX1BP1, PPP1R3C, DYRK3, RGS2, CIB1, UBE2A, TIPARP, ACO1, RADX, PER2, MFN1, IKBKB, MFAP3L, ASAH1, SERP1, HERPUD1, TSC22D3, TENT5A, JAG1,
GPR137B, MREG, PNRC1, HBP1, HIBCH, SEC24B, HSD17B12, DNAJB4, F13A1, PLEKHM1, KDSR, SLC19A2, HIVEP2, TAF1D, PLCH1, SLCO2B1, MSX1, RSRC2, RNMT, FCHSD2, AMFR, CNPPD1, GFPT1, UBE2H, PDXDC1,
LHFPL2, RNF128, CLEC11A, ZNF432, GEM, GLA, RCAN1, COQ10B, PNP, DUSP4, WDR47, DRC9, PLCXD1, ACSL3, CRAT, EEF1A1, TMF1, ANXA11, TBC1D8B, KLHL21, ZNF267, ARHGAP5, ZNF274, CT55, PHYH,
LY96, THBD, MAP2K1, SLC35D2, SEL1L, YPEL5, SDCBP, IGFBP5, ITCH, PTPRE, LIG4, ELF1, ZNF529, ZNF654, INPP1, IL1R1, MAP1LC3B, SPINK1, DHX40, ZNF506, PNMA2, FGB, ATP6AP2, UPP1, FN1,
SSPN, TMEM51, LRP2BP, INSR, WDR19, AMPD3, GLUL, TMEM243, PGK1, WDFY3, FOS, RAP1GAP, GORASP2, SHTN1, OSBPL1A, PSD3
